Entecavir (monohydrate)_Hs 766T
Homo sapiens, Harmonizome dataset Tahoe Therapeutics Tahoe 100M Perturbation Atlas

Entecavir (monohydrate) perturbation in Hs 766T cell line (Tahoe Therapeutics)

Set type: drug perturbation
Association: gene-drug perturbation associations by differential expression of gene following drug perturbation
Measurement: gene expression by RNA-seq

Increased expression (100):
MYOF TIMP3 NAMPT FLNB MEF2A TRIO FOXO1 GPRC5A RBM39 CD55 OGA AHNAK EMP1 ESYT2 RICTOR ITCH KIAA1217 ARFGEF2 ATP1B1 KDM6A EZR MARCHF6 CD44 YWHAZ SMAD3
FNDC3B ITGA6 ANKRD33B SPAG9 CUL4B MYH9 ZNF292 CAV1 BCL2L1 NR3C1 BHLHE40 B4GALT5 CTNND1 LNPEP ITGA2 BZW1 KMT2C H1-0 NEK7 ASPH PGK1 PTK2 ANXA2 ERO1A LDHA
UBE2V1 MTSS1 KDM3A MBNL1 PDK3 FN1 ZNFX1 KMT2E NCOA3 HNRNPU NPEPPS SERINC3 SAMD9 CTNNA1 ANLN CAMK2D ARRDC3 RLF SLC5A3 PODXL NFAT5 AOPEP SMG1 MKLN1 MATR3
ARL6IP1 SLMAP SEMA4B PRELID2 SWAP70 SLK IQGAP1 PLEKHA1 CDC73 RIN2 FNIP1 KDM7A ANO6 ADAM10 HERC3 GOLGA4 ANXA5 RBPJ RAD21 PICALM DSTN REV3L RAB10 FHIP1A USP9X

Decreased expression (100):
- TMSB10 (thymosin beta 10)
- MT2A (metallothionein 2A)
- HERC4 (HECT and RLD domain containing E3 ubiquitin protein ligase 4)
- INTS6 (integrator complex subunit 6)
- GAPDH (glyceraldehyde-3-phosphate dehydrogenase)
- IFITM3 (interferon induced transmembrane protein 3)
- SH3BGRL3 (SH3 domain binding glutamate rich protein like 3)
- FTL (ferritin light chain)
- RPLP2 (ribosomal protein lateral stalk subunit P2)
- RPS6 (ribosomal protein S6)
- RPS13 (ribosomal protein S13)
- RPS19 (ribosomal protein S19)
- IFITM1 (interferon induced transmembrane protein 1)
- RPL11 (ribosomal protein L11)
- IL1RAPL1 (interleukin 1 receptor accessory protein like 1)
- ANO1 (anoctamin 1)
- RPS21 (ribosomal protein S21)
- RPL8 (ribosomal protein L8)
- EIF2S2 (eukaryotic translation initiation factor 2 subunit beta)
- RPL35A (ribosomal protein L35a)
- RPS29 (ribosomal protein S29)
- PSMA7 (proteasome 20S subunit alpha 7)
- EGFR (epidermal growth factor receptor)
- HMGA2 (high mobility group AT-hook 2)
- RPS8 (ribosomal protein S8)
- CNRIP1 (cannabinoid receptor interacting protein 1)
- MT1X (metallothionein 1X)
- S100A2 (S100 calcium binding protein A2)
- S100A9 (S100 calcium binding protein A9)
- RPL12 (ribosomal protein L12)
- HLA-B (major histocompatibility complex, class I, B)
- B2M (beta-2-microglobulin)
- RPL36 (ribosomal protein L36)
- ID1 (inhibitor of DNA binding 1)
- HSPG2 (heparan sulfate proteoglycan 2)
- LGALS1 (galectin 1)
- RPL5 (ribosomal protein L5)
- LAMA5 (laminin subunit alpha 5)
- RPL21 (ribosomal protein L21)
- RPS27 (ribosomal protein S27)
- RPL23 (ribosomal protein L23)
- RPL19 (ribosomal protein L19)
- RPS3 (ribosomal protein S3)
- GUK1 (guanylate kinase 1)
- EGR1 (early growth response 1)
- RPL31 (ribosomal protein L31)
- PDLIM5 (PDZ and LIM domain 5)
- PTMA (prothymosin alpha)
- N4BP2L2 (NEDD4 binding protein 2 like 2)
- ZCCHC7 (zinc finger CCHC-type containing 7)
- ZSWIM6 (zinc finger SWIM-type containing 6)
- S100A10 (S100 calcium binding protein A10)
- ADAMTS6 (ADAM metallopeptidase with thrombospondin type 1 motif 6)
- SEC61G (SEC61 translocon subunit gamma)
- KCNMA1 (potassium calcium-activated channel subfamily M alpha 1)
- LMNA (lamin A/C)
- RPL7A (ribosomal protein L7a)
- ENO2 (enolase 2)
- PRSS23 (serine protease 23)
- RPL32 (ribosomal protein L32)
- HSP90B1 (heat shock protein 90 beta family member 1)
- RPL37 (ribosomal protein L37)
- HM13 (histocompatibility minor 13)
- S100A6 (S100 calcium binding protein A6)
- PPDPF (pancreatic progenitor cell differentiation and proliferation factor)
- RPL9 (ribosomal protein L9)
- COX4I1 (cytochrome c oxidase subunit 4I1)
- MDK (midkine)
- DKK1 (dickkopf Wnt signaling pathway inhibitor 1)
- RPL27 (ribosomal protein L27)
- RPL37A (ribosomal protein L37a)
- THSD4 (thrombospondin type 1 domain containing 4)
- HMGA1 (high mobility group AT-hook 1)
- ISG15 (ISG15 ubiquitin like modifier)
- SULF2 (sulfatase 2)
- SETX (senataxin)
- RPLP1 (ribosomal protein lateral stalk subunit P1)
- OGDH (oxoglutarate dehydrogenase)
- NUCB2 (nucleobindin 2)
- EIF1 (eukaryotic translation initiation factor 1)
- RPL28 (ribosomal protein L28)
- SERF2 (small EDRK-rich factor 2)
- RPS5 (ribosomal protein S5)
- ROMO1 (reactive oxygen species modulator 1)
- PFN1 (profilin 1)
- RPL35 (ribosomal protein L35)
- RPS14 (ribosomal protein S14)
- TMEM258 (transmembrane protein 258)
- S100A11 (S100 calcium binding protein A11)
- RPS23 (ribosomal protein S23)
- DHFR (dihydrofolate reductase)
- RPL18 (ribosomal protein L18)
- ADIRF (adipogenesis regulatory factor)
- RABGEF1 (RAB guanine nucleotide exchange factor 1)
- PALLD (palladin, cytoskeletal associated protein)
- MARCKS (myristoylated alanine rich protein kinase C substrate)
- PCDH1 (protocadherin 1)
- GBE1 (1,4-alpha-glucan branching enzyme 1)
- UQCRB (ubiquinol-cytochrome c reductase binding protein)
- HLA-A (major histocompatibility complex, class I, A)
